Gene set: BRD-K60866521_idelalisib_HEPG2_24_h_3.33_um
Species: Homo sapiens
Database: Harmonizome dataset LINCS L1000 CMAP Signatures of Differentially Expressed Genes for Small Molecules
Set type: small molecule perturbation
Association: gene-small molecule associations by differential expression of gene following small molecule perturbation
Measurement: gene expression by L1000 assay

Increased expression (38):
- 1060P11.3
- ATP8A1 (ATPase phospholipid transporting 8A1)
- CMAHP (cytidine monophospho-N-acetylneuraminic acid hydroxylase, pseudogene)
- CRYAB (crystallin alpha B)
- CSGALNACT1 (chondroitin sulfate N-acetylgalactosaminyltransferase 1)
- DKK1 (dickkopf Wnt signaling pathway inhibitor 1)
- DNM1 (dynamin 1)
- E2F2 (E2F transcription factor 2)
- EFEMP1 (EGF-like fibulin extracellular matrix protein 1)
- EML3 (EMAP like 3)
- ENPP1 (ectonucleotide pyrophosphatase/phosphodiesterase 1)
- GABRP (gamma-aminobutyric acid type A receptor subunit pi)
- GCNT1 (glucosaminyl (N-acetyl) transferase 1)
- HSPB8 (heat shock protein family B (small) member 8)
- IMPA2 (inositol monophosphatase 2)
- KAZN (kazrin, periplakin interacting protein)
- KRT14 (keratin 14)
- KRT15 (keratin 15)
- KRT5 (keratin 5)
- LGALS8 (galectin 8)
- MCOLN1 (mucolipin TRP cation channel 1)
- MINDY1 (MINDY lysine 48 deubiquitinase 1)
- MTA1 (metastasis associated 1)
- MTUS1 (microtubule associated scaffold protein 1)
- OPN3 (opsin 3)
- P4HTM (prolyl 4-hydroxylase, transmembrane)
- PAX8 (paired box 8)
- PCP4 (Purkinje cell protein 4)
- PRUNE1 (prune exopolyphosphatase 1)
- RAD23B (RAD23 nucleotide excision repair protein B)
- RARRES1 (retinoic acid receptor responder 1)
- RFX5 (regulatory factor X5)
- RGS2 (regulator of G protein signaling 2)
- SERPINA3 (serpin family A member 3)
- SERPINB13 (serpin family B member 13)
- SLC11A2 (solute carrier family 11 member 2)
- SOX9 (SRY-box transcription factor 9)
- TPD52L1 (TPD52 like 1)

Decreased expression (26):
BTG3 CCND2 CD44 CDH1 CLC CLIC5 COL4A6 CX3CR1 DUSP6 EPCAM H2AZ2 IER5 IGHM KRT19 KRT20 MPO MXRA7 SAMSN1 SCG5 SH3GLB1 SPINK1 SPOCK2 SST TCFL5 TSPAN12
ZIC1
